Organism: Homo sapiens
Source: Harmonizome dataset NIBR DRUG-seq U2OS MoA Box Gene Expression Profiles
Set type: drug perturbation
Association: gene-drug perturbation associations by differential expression of gene following drug perturbation
Measurement: gene expression by RNA-seq

Increased expression (2):
- SNU13 (small nuclear ribonucleoprotein 13)
- UBC (ubiquitin C)

Decreased expression (1):
- FUNDC1 (FUN14 domain containing 1)

Gene list: BD-70-EK54_0.1uM
Dose=0.1uM (Novartis)
